# Cell-essential genes in KP-N-YN

Organism: Homo sapiens
Source: BioGRID ORCS
Library: Human CRISPR Library v.1.1 (CRISPRn, knockout, Cas9)
Format: Pool, negative selection
Genes scored: 17995
Analysis: BAGEL
Hit criterion: Score.1 (Bayes Factor) > 0.0
Study: Behan FM (2019), PMID 30971826

Genes with a Scaled Bayesian Factor (BF) greater than 0 were identified as fitness genes (hits) for this cell line in this CRISPR screen. The modified BAGEL analysis computed gene-level BFs by the sgRNAs by averaging them instead of summing them. A 5% FDR threshold was used.

Hits (1535):
YARS1, WDR33, VCP, SNRPA1, RPS28, RPS19, RPS15A, RPS15, RPL5, RPL34, RPL32, RPL30, RPL24, RPL23, RPL15, RPL12, RPA3, PSMB3, POLR2K, POLD2, NPIPA5, MAK16, LYRM4, LSM3, HSPE1,
HSPD1, HSPA8, FAM86B1, ERVW-1, DHDDS, AURKB, ATP6V1C1, ATP6V0D1, ATP6V0C, CDC27, RRM1, HNRNPL, ANAPC10, PSMA6, RPL6, ABCB7, RACK1, ELOB, KRTAP5-10, NCBP1, CIAO3, DTYMK, PHB1, SRSF3, MED6,
PSMB1, RAD51, CDC20, ISCU, CCNK, PCNA, POLR2B, POLR2A, TONSL, RPS14, USP39, MED14, RUVBL2, DTL, EEF2, PLK1, PUF60, KIF23, LCE1E, PRPF8, CDC16, LSM5, CDC37, WEE1, PAFAH1B1,
MAT2A, PRPF38A, CHMP2A, SNRPD3, ALDOA, UBE2I, PPWD1, ERCC3, RPL31, PSMB4, RPA1, SF3B5, ARL2, NUBP1, IPO13, MED11, TOP3A, RPL18A, ESPL1, YRDC, MED31, RPL27A, PPAN, MYCN, MFAP1,
MCM5, DHX9, RPS8, TSR1, UXT, PMF1, RPL36A, TSR2, FAU, SNRPE, CHMP4B, PHF5A, RPL26, GINS1, PRPF19, RFC5, RPL23A, AP2S1, SMC3, ATP6V1A, RRM2, RPS12, HAUS3, EPRS1, RAN,
PFDN6, CDS2, OSGEP, POLR3A, RGPD6, PSMA3, POLR2C, DONSON, CDC7, CCT3, SARS1, CKAP5, SRSF1, UFD1, TMA7, RANGAP1, RPS5, CDT1, CIAO2B, PRELID1, TIMM10, SNRPD1, ELAC2, GTPBP4, ERH,
SKP1, FDX2, EIF3I, PTPN11, CHAF1B, BIRC5, TRAPPC3, RPL3, SRP19, RPLP1, SF3A3, RPS3, ZBTB35, TIMM9, RPL13, POLR3B, CTDP1, LTO1, LSM2, DYNLRB1, CCT6A, IPO11, TSLIG1, METTL16, DYNC1I2,
SNU13, NIP7, CPSF3, SRSF7, VARS1, CRNKL1, GINS2, EIF3A, BCLAF1, GRPEL1, HSCB, GAPDH, POLR2D, H2BC7, SF1, NOP16, DHFR, H2BC15, MIS12, RPL8, DHPS, DDX47, COPB2, CDC45, ARFRP1,
MCM7, HAUS4, ZPR1, RBMX, RRN3, RPS21, MED28, SUPT6H, SSU72, RPS20, CMPK1, THOC2, CENPW, KIF11, EIF4E, RTEL1, UBL5, AARS1, NDOR1, CARS1, VPS28, NAA50, GPN2, GTF2B, CFAP298,
RPLP2, HSPA9, PHB2, ANKLE2, ABCE1, KANSL2, RPL37A, LUC7L3, SAE1, POLR2G, XRCC6, RPAP1, TBCB, CLSPN, ACTR10, POP5, SF3B6, EIF2B5, PSMC3, BUB3, DKC1, IGBP1, MAD2L1, PRPF31, THG1L,
RPL10A, POLD1, NARS1, CEP192, EIF4A3, NCBP2, INTS4, ATP6V1B2, RPF2, RBBP8, MTBP, PKMYT1, RPS11, RPS27A, NUF2, VPS25, NIFK, SYMPK, SPC25, RFC4, HMGCS1, BRF2, CLP1, XAB2, POLR1F,
MED20, ATR, GLRX3, SPDL1, EIF3F, WDHD1, SMU1, RPSA, CTCF, CCT8, GINS4, PSMC4, INTS11, CCND1, FEN1, EIF2S3, MCM3AP, U2AF1, OGT, TANGO6, SRSF2, COPA, SAP30BP, EFTUD2, PMPCA,
RAD1, RPL11, GABPA, ISL1, ARCN1, HAUS1, CDK9, PRPF38B, PPIL1, RAE1, SNRPF, RBBP4, MCM2, DMAP1, SPOUT1, VCX, MCM6, SBDS, GTF3C1, INTS9, DARS1, PPIL2, RPS16, POLE, HAUS6,
DDB1, RPS18, RPL21, HAUS7, POLR2F, MTREX, USP17L5, DDX56, MARS1, EIF6, NUP85, WDR70, KPNB1, CENPM, MZT1, NOP58, RPS23, NUP88, GNB1L, POLR2H, BYSL, CSE1L, DNAJA3, UTP4, NUTF2,
CENPN, PSMB5, CDC123, SART3, YBX1, RBM17, RPP38, PNN, CPSF2, PSMA7, CHTF8, TFIP11, RPS7, COPZ1, NSL1, RAD51C, DAD1, DNAJC19, CDC23, POLA2, TRMT112, PSMD12, SUZ12, FCF1, NUDT21,
PSMA5, DUT, SOD1, RCC1, EIF3B, TFAP2B, KIN, CDK1, SNRPD2, CENPC, UTP6, BCCIP, LAS1L, USP5, ORC6, TTC27, RBMXL1, QARS1, ALG1L1P, KAT8, PSMG4, BCL2L2-PABPN1, POLE3, POLR2L, TICRR,
PTAR1, MAD2L2, RABGGTB, GTF2E1, LSM4, THAP1, PAK1IP1, NSF, LDB1, MEPCE, GPKOW, EXOSC4, RPL17, ADSL, SF3B4, SNAPC1, VRK1, TIMELESS, FECH, UTP18, TOP1, PSMB2, NOP2, PSMA4, TNPO3,
TUBG1, SLU7, DDOST, SACM1L, PTPN23, TTC1, POLD3, PSMB6, PSMD11, DHX37, ATP5MG, FARSB, EIF2B2, ACO2, TARS1, DNMT1, UROS, CNOT3, KARS1, FCGR1BP, DDX54, FIP1L1, SDE2, NMD3, RPL7,
RPL7L1, DDX59, SNRPG, AHCTF1, ANAPC1, CENPK, PRIM1, TRAPPC1, POLR2I, TP53RK, RIOK2, LSM7, EIF2B4, TUBGCP2, EXOSC6, WDR75, DHX16, ANAPC2, ERCC2, RARS1, RBM14, SYF2, RPS2, PSMA2, RMP64,
TBC1D3F, THOC3, IMP4, RPS24, PKM, XRN2, TOMM22, TUT1, CHEK1, SNRNP40, SNW1, XRCC5, SMC4, RFC2, ETF1, SYS1, POP1, RPL36, SNRNP70, MMS22L, XRCC2, PSMA1, EIF2S1, U2AF2, NAT10,
SUMO2, MTOR, RPL27, GUK1, UTP15, WARS1, TTI1, DBR1, NCAPG, INO80, PRPF4, EXOSC3, TBCD, SNF8, EXOSC2, POLR1B, RNF113A, TELO2, SUPT5H, RNMT, TUBGCP6, NCAPD2, PSMD6, TOP2A, IFITM3,
YJU2, RRP15, EIF4A1, DDX18, ATP6V1E1, HNRNPH1, ATF4, CPSF1, URI1, NDE1, UBA52, BNIP1, PGAM4, RSL1D1, ORC4, MED22, PSMC6, NOB1, TOMM40, MATR3, PMF1-BGLAP, SMG5, HCFC1, TRNT1, MED27,
PPP1CB, SLC7A6OS, LIMS4, TRA2B, EXOSC5, NOL6, LDHA, GABPB1, ELOC, TXNL4A, TUBGCP4, DHX15, H2BC3, ZNHIT2, EEF1B2, PRR13, NUP155, INTS2, TIMM22, DDX20, HUS1, GTF2A2, SFPQ, TUBGCP3, EFL1,
CENPA, NOL9, PMPCB, ORC3, YY1, NUBP2, SEC61G, INCENP, BRIX1, VMA22, GOLT1B, DNAJC17, NSA2, RPL7A, EIF3D, PRELID3B, RPL13A, GEMIN5, FDPS, PPP4C, U2SURP, RCL1, SMNDC1, NHP2, SRP54,
NUDC, ALYREF, TRAPPC2, SS18L2, PDCD11, ACTR2, CHMP6, FXN, ZNF407, GGPS1, LLPH, ALG11, SGO1, WDR77, CDC6, RMI1, RNGTT, POLE2, NEDD8, RPAIN, CHORDC1, RACGAP1, ATP6V1D, MED19, RPS13,
CSTF3, CSNK1A1, TYMS, MED10, RPL19, SIN3A, KRTAP4-11, RPL18, RAMAC, GNL2, DDX10, PSMB7, MVD, RSL24D1, ATP6V1H, NAA25, IMP3, SRCAP, RPL4, SNAPC2, TFRC, ANAPC4, RNPS1, POLR1C, DYNC1H1,
ABT1, RPLP0, RRP1, RPP21, WDR82, BRF1, CINP, RRP9, NXT1, LSG1, CDC5L, CRCP, EEF1G, ATAD5, POTEM, FBXW11, LSM11, SNAPC3, NASP, RPL14, GARS1, FDXR, GPN1, POLE4, PGD,
NUP160, NDC80, SNAPC4, WDR18, RPS6, SDAD1, AAMP, MED18, HEATR1, HAUS5, RBX1, ILF3, SRRM1, PWP2, RPL37, H2BC4, ECT2, SEC13, NOP56, CCNH, CHCHD4, STIL, NKAP, USPL1, SLC9B1,
PSMD14, ORC1, EIF3M, COPS6, PDPK1, LTV1, RPP30, SF3A2, UPF1, PRC1, HJURP, SNRPB, NAA38, NOL11, CDK11A, C12orf75, TXN, POP7, POP4, CENPI, MED4, PDRG1, BUD23, TRAPPC8, FBL,
UBA2, 729574, COX20, CCT2, NUP50, URB1, CLNS1A, SRSF11, METTL14, POLR3F, MED7, WDR43, OIP5, SUPT16H, ZCCHC9, MASTL, PCID2, SRRT, NELFCD, NEDD1, RRS1, NRF1, LCE1A, RABL2A, HARS1,
UBTF, CLTC, XRN1, PREB, RPL22, NONO, RPF1, DDX11, ANAPC5, MDN1, PSMG3, NOL7, CCT7, NUP133, SF3B3, TBP, MCM4, H2BC9, CIAPIN1, MAX, RPP14, NPLOC4, SF3A1, MOB4, SMG6,
POLR3E, UBE3D, IDI1, TRAPPC5, ELL, KRTAP5-6, PRP4K, XAGE3, ATP6V1F, TPI1, KRT86, AFG2B, DSCR4, UBB, FSAF1, NOC2L, SPCS3, PFDN2, NAA20, POLA1, USP37, NPAT, YAE1, KRTAP5-8, DIMT1,
RNASEH2A, EIF2S2, TPX2, CENPL, LY75-CD302, PNO1, RBBP6, PGK1, BMS1, DCTN2, CCT5, PES1, POLR2E, PPIL4, MCM3, VMA12, HIRA, CTC1, KRTAP5-11, SDHC, NOL10, ATP5F1C, PCBP1, DSN1, CCNL1,
GET3, TCOF1, RPL35, GTF3C5, SF3B2, ATP6V0B, VCX2, THOC7, RPS9, ISY1-RAB43, RHEB, ATP6AP1, SEM1, REV3L, TERF1, EXOC3, ZMAT2, ADAT3, WDR36, UTP20, EIF3G, GOLGA6A, THOC1, PPIAL4G, TTK,
NGDN, TMEM258, TAF6, NRDE2, FARSA, ISG20L2, IPO7, SMC6, COPB1, NHLRC2, PSMC2, CENPE, SMC2, HNRNPK, RIOK1, ZCRB1, TSG101, ZBTB17, DHFR2, VIRMA, DDX24, ATRIP, UBA1, DDX27, ABCF1,
MT1HL1, PCF11, SMARCE1, MED30, PSMC1, GTF2A1, RFT1, YJU2B, WRN, TIMM23, KIF14, RPAP3, MAD2L1BP, CMC1, LIN52, GBF1, DDX49, FTSJ3, VDAC1, CFAP20, SEH1L, CRCT1, RPAP2, PSMD1, AFG3L2,
RBM19, SMARCB1, PLRG1, DEFB106B, PPP1R10, INTS3, MED9, KRTAP21-1, RBM25, RAC1, WDR3, UBE2M, CTAG1B, GGTLC2, NOP14, EIF5A, ATP5MC2, TTC4, PRMT1, DNAAF10, SCFD1, METAP1, INTS7, EIF3E, TRIAP1,
PAM16, MYBBP1A, IREB2, INTS5, RBBP5, UTP11, HNRNPA2B1, SF3B1, GEMIN7, ZNF705D, PDCD7, ANLN, BANF1, RPL38, PSTK, POLR3C, SMG1, GNL3, H2AC14, BTBD7, CHD4, NEK2, RPL35A, PDCD6IP, PELP1,
HAUS2, RFC3, NVL, AFG2A, HTATSF1, PNKP, PPP2R1A, UPF2, TARDBP, MIX23, CHMP3, RDM1, NUP214, PISD, TRAPPC11, GPN3, DHX8, MED26, NUCLEOLIN, KDM2A, SMC1A, RPL10, KRTAP5-1, IGF1R, ZRANB2,
POTEJ, KCMF1, NUS1, RPS19BP1, BCAS2, RINT1, XRCC3, TRMT6, NOM1, NBAS, CHAF1A, EXOSC7, EXOSC8, STX18, RNPC3, EXOC4, UBE2L3, VHL, STN1, RAD17, SRP68, GEMIN4, POMP, COPS2, LSM6,
ZNF141, H2BC6, TAF1, KANSL3, EIF5, RUMY4, LYRM2, NSMCE4A, WDR46, GINS3, TAF2, INTS1, MPHOSPH10, PRMT5, RGS13, CDC73, SUPT4H1, AP2M1, PPIA, ELP4, CTR9, MMGT1, MCM10, HNRNPU, RNASEK,
AQR, CLASRP, AKIRIN2, PPIE, SSRP1, RPS4X, RAD9A, PLK4, BORA, EMC7, AKR1B15, ARMC7, CDK6, DSTN, CENPO, PABPC1, LARS1, PHAX, BOP1, BUB1B, MCRS1, CNOT9, NOTCH2NLA, ATP5F1D, CTNNBL1,
MSL1, RPA2, PPP2R3C, URB2, CACTIN, PRPF40A, EGR2, MED8, SASS6, TIPIN, BUD13, SPCS2, POLR2M, DDX42, LAGE3, NPM1, SLC35B1, ZNF830, EIF3CL, FAM32A, VMP1, PRPF6, H2AC15, H2AC16, RBM8A,
POTEI, SPRTN, THOC5, VMA21, HSD17B7, GTF2E2, TUBGCP5, TOPBP1, SAP18, RFC1, KRTAP9-4, RBM28, NOL12, TUBA1C, EBNA1BP2, CLUH, GJC1, MMS19, TMA16, UTP25, ATP5PD, EIF3C, PSMC5, HDAC2, DENR,
DPH3, NFE2L3, ELP6, GOSR2, ENY2, FANCI, LIG1, CCNC, SKA1, TINF2, DHX33, BARD1, NUP43, TAF10, MCTS1, NDUFB3, KRR1, CWC22, VPS13D, HINFP, FURIN, ATXN10, HMGN4, PAICS, ORC5,
CDC42, ICE1, ATP5MGL, CDAN1, GRWD1, PAIP2, GTF2F1, CCNYL1, RTF2, VPS29, EXOC1, NOP10, EXOC8, LRRC37A3, CEBPZ, CEP55, GMPPB, MED17, MCMBP, BCL2, EWSR1, WDR83, FZR1, MIS18A, PRAMEF5,
EIF2B3, WDR12, GTF2H2, POLR1A, MRPS10, BRD1, JTB, ARPC2, ASCC3, VCY, ETFRF1, ATP5PB, THAP5, CUL3, DSCC1, MT1E, DIS3, SNAPC5, KAT6A, UCHL5, ACTR8, CEP350, NAA10, PHF10, MPHOSPH8,
SELENOO, RNF103-CHMP3, TTI2, WDR5, IRS2, GTF3C2, NDUFC2-KCTD14, COPE, TPRKB, NFYC, HIGD2A, FBXO5, VCF2, PSMD3, RMP24, ATP6AP2, DPY30, TRRAP, HMGB3, EED, SNRPC, KAT7, CHERP, POLR3H, SLX4,
TEX10, SRBD1, YKT6, LSM10, TAF1B, COX7C, FRG2C, LIN9, GTF2F2, AP3S1, GFER, ZNHIT1, SNRNP35, RPL26L1, ATP5PO, MAGOHB, INO80B, ESF1, YIPF5, SMC5, OSBP, PAXBP1, PTMS, USP36, INTS6,
EMC3, EEF1A1, PRDX3, ESS2, PNISR, SRFBP1, ATP5F1A, TCERG1, CIRSR, BACC1, TAF8, HSPA5, IMMT, NUDCD3, SREK1IP1, EAF1, RPP40, LARP1B, DDX5, PPAN-P2RY11, TMEM167A, GTF2IRD2B, LGALS9, PWP1, GPX4,
UBE2D4, COX19, EIF3K, ORC2, RPE, ESCO2, ZNF335, RBM48, MRPL35, CTAGE9, ACTR6, BMPR1A, SUDS3, GGTLC1, NSMCE3, TBL3, ANKRD36, EXOC5, HBS1L, PPP1R8, UBE2H, NUMA1, DDX41, PHF12, SLC25A5,
CRKL, SNRNP27, GTF2H1, TPR, BANP, SAMM50, CCDC59, RABGGTA, TAF1C, RNASEH2C, NUTM2F, ELP5, RHOQ, CDC26, DDX52, ISY1, CDCA5, PAIP1, RBSN, DDX46, HMGB1, MED12, PIK3CA, SMG7, SSX1,
KRTAP4-4, IL9R, TMEM183A, SHQ1, INS, AKR1D1, ABHD13, SDHD, ZNF85, DDX21, HMGN5, GEMIN6, SFSWAP, TBCA, AMBRA1, PPP4R2, NFS1, PPP1R11, GRB2, COX17, INTS8, CTBP2, ZNG1C, SVBP, NUP98,
PDE6H, AIRIM, ARPC4, NDUFB5, MED1, SFR1, ESCO1, NUP58, ZNF431, HSP90B1, GAR1, CNOT1, FANCM, NIPBL, SINHCAF, DPCD, CDCA8, ARMC10, KNL1, H3-4, NELFB, KRTAP12-4, NAA15, PDCD2, INTS13,
NOPCHAP1, PPP1R14C, MRPL34, ATP5PF, GET4, AATF, SPC24, SURF6, RPN1, NUP54, BAK1, OTUD5, STARD7, RPL28, GATA3, MNAT1, NSRP1, RAP1B, NDUFAF2, DCTN3, EIF1, PSMD7, BET1, PCM1, SAP130,
LETM1, CYSLTR2, ZBTB11, MAGEA2, MCPH1, TMED10, GMPS, BTAF1, SGF29, HNRNPA1, SUGP1, ABCB5, DNAJC8, ATG12, MED21, POU5F1, NXF2, TPTE2, RBM42, CMTR1, VPS45, NDUFB9, MT4, SOFU1, TRMT5,
SRSF6, EXOSC10, HAUS8, H3C14, ACTR3B, POLR1D, PCP4L1, SRPRB, RNASEH2B, DEFB103B, ABRAXAS1, CNOT7, EIF1AY, TUBE1, ZNG1A, ATP2A2, NAE1, NUFIP1, DDX23, ELP3, NOC3L, ANAPC11, H3C13, BOD1L2, SLC25A3,
CIT, H2AZ1, EIF5AL1, ACTR3C, DEFB105A, RBM39, RPTOR, SNRPA, DHX36, FANCD2, H2BC13, LCE5A, DOHH, EIF4G2, ARPP19, TXNRD1, DGCR8, HSP90AA1, TCEAL9, DRD5, ALG14, FAM204A, FMC1-LUC7L2, NT5C3A, ANKRD22,
RPS6KB1, IFNL2, FBXO11, ELK1, ZNF212, GTF3C3, FAM91A1, METTL3, PAPOLA, GNL3L, KRTAP4-2, H2BC8, MYH4, SMIM17, CRIPT, MRPL45, H2BC12, DBF4, SNIP1, CCDC86, TSEN2, PLGLB2, DCLK3, SMS, BLM,
KANSL1, HMGCR, UBE2V1, WBP11, AP1S2, AK6, ATRX, SPRR1B, LCE2D, DAP3, CBLL1, CABIN1, ZNF684, NAPG, H2AC17, ATP5F1B, NFYB, VPS35, RBMX2, KRTAP5-3, KAT5, C5orf15, PALS2, RFPL2, NCKAP1,
DCTN5, TUBB8, NUP205, TCP1, RAB24, XPO1, H2AC12, CCDC90B, TBCC, ZNF441, PREX2, KPNA4, VEZF1, YWHAE, ZFAND5, NOP9, CDIN1, ZNF486, MAFG, RGPD2, RNASEH1, RTRAF, CWC25, PPP1R1A, TMEM230,
CIAO2A, H2BC11, MICOS13, DEFB129, H2BC5, LETMD1, ASH2L, DDX50, PRPF18, LIMS3

Cells: KP-N-YN (Neuroblastoma Cell Line)
Setup: Timecourse, 14 Days
Phenotype: cell proliferation
